# BRD-A02481876_Importazole_VCAP_6.0_h_60.0_um

Organism: Homo sapiens
Source: Harmonizome dataset LINCS L1000 CMAP Signatures of Differentially Expressed Genes for Small Molecules
Set type: small molecule perturbation
Association: gene-small molecule associations by differential expression of gene following small molecule perturbation
Measurement: gene expression by L1000 assay

Increased expression (105):
- ATF3 (activating transcription factor 3)
- ASNS (asparagine synthetase (glutamine-hydrolyzing))
- DDIT3 (DNA damage inducible transcript 3)
- DUSP6 (dual specificity phosphatase 6)
- SGCE (sarcoglycan epsilon)
- CYP1B1 (cytochrome P450 family 1 subfamily B member 1)
- BGN (biglycan)
- DDIT4 (DNA damage inducible transcript 4)
- TSC22D3 (TSC22 domain family member 3)
- NEBL (nebulette)
- PLXNB2 (plexin B2)
- MT1M (metallothionein 1M)
- DEPP1 (DEPP autophagy regulator 1)
- CEBPB (CCAAT enhancer binding protein beta)
- CLEC3B (C-type lectin domain family 3 member B)
- PGGHG (protein-glucosylgalactosylhydroxylysine glucosidase)
- CTH (cystathionine gamma-lyase)
- NUPR1 (nuclear protein 1, transcriptional regulator)
- JUN (Jun proto-oncogene, AP-1 transcription factor subunit)
- PCK1 (phosphoenolpyruvate carboxykinase 1)
- CHI3L2 (chitinase 3 like 2)
- SHMT2 (serine hydroxymethyltransferase 2)
- COX7A1 (cytochrome c oxidase subunit 7A1)
- ICAM1 (intercellular adhesion molecule 1)
- MINDY1 (MINDY lysine 48 deubiquitinase 1)
- ADIRF (adipogenesis regulatory factor)
- CBS (cystathionine beta-synthase)
- BTG2 (BTG anti-proliferation factor 2)
- CHRDL1 (chordin like 1)
- SLC7A5 (solute carrier family 7 member 5)
- RRAS (RAS related)
- TYMP (thymidine phosphorylase)
- CEBPA (CCAAT enhancer binding protein alpha)
- FOXO4 (forkhead box O4)
- HSPB8 (heat shock protein family B (small) member 8)
- DDR1 (discoidin domain receptor tyrosine kinase 1)
- JUNB (JunB proto-oncogene, AP-1 transcription factor subunit)
- SOX4 (SRY-box transcription factor 4)
- TSPAN13 (tetraspanin 13)
- HSPA1A (heat shock protein family A (Hsp70) member 1A)
- 1060P11.3
- COL6A2 (collagen type VI alpha 2 chain)
- CEBPD (CCAAT enhancer binding protein delta)
- BCL3 (BCL3 transcription coactivator)
- INHBB (inhibin subunit beta B)
- PMAIP1 (phorbol-12-myristate-13-acetate-induced protein 1)
- DCN (decorin)
- EFHD1 (EF-hand domain family member D1)
- IGFBP3 (insulin like growth factor binding protein 3)
- CLU (clusterin)
- MTHFD2 (methylenetetrahydrofolate dehydrogenase (NADP+ dependent) 2, methenyltetrahydrofolate cyclohydrolase)
- CAPG (capping actin protein, gelsolin like)
- RHOB (ras homolog family member B)
- TWIST1 (twist family bHLH transcription factor 1)
- CCL2 (C-C motif chemokine ligand 2)
- ALDOC (aldolase, fructose-bisphosphate C)
- TNFAIP2 (TNF alpha induced protein 2)
- GADD45B (growth arrest and DNA damage inducible beta)
- VCAM1 (vascular cell adhesion molecule 1)
- SERPINA3 (serpin family A member 3)
- GALNT6 (polypeptide N-acetylgalactosaminyltransferase 6)
- TF (transferrin)
- NBL1 (NBL1, DAN family BMP antagonist)
- PEG10 (paternally expressed 10)
- COMP (cartilage oligomeric matrix protein)
- INSIG1 (insulin induced gene 1)
- CARS1 (cysteinyl-tRNA synthetase 1)
- BTG1 (BTG anti-proliferation factor 1)
- RGS2 (regulator of G protein signaling 2)
- CYP51A1 (cytochrome P450 family 51 subfamily A member 1)
- CHAC1 (ChaC glutathione specific gamma-glutamylcyclotransferase 1)
- TOB1 (transducer of ERBB2, 1)
- CRISPLD2 (cysteine rich secretory protein LCCL domain containing 2)
- RBP4 (retinol binding protein 4)
- HSPA6 (heat shock protein family A (Hsp70) member 6)
- RELB (RELB proto-oncogene, NF-kB subunit)
- FMO2 (flavin containing dimethylaniline monoxygenase 2)
- PTN (pleiotrophin)
- MSMO1 (methylsterol monooxygenase 1)
- LUM (lumican)
- IGFBP4 (insulin like growth factor binding protein 4)
- MGP (matrix Gla protein)
- SLC38A1 (solute carrier family 38 member 1)
- ZFP36L1 (ZFP36 like 1 zinc finger CCCH-type)
- GPER1 (G protein-coupled estrogen receptor 1)
- TNFAIP6 (TNF alpha induced protein 6)
- XBP1 (X-box binding protein 1)
- COXFA4L2 (cytochrome c oxidase hypoxia associated subunit FA4L2)
- HERPUD1 (homocysteine inducible ER protein with ubiquitin like domain 1)
- IGFBP5 (insulin like growth factor binding protein 5)
- SDC4 (syndecan 4)
- VSIG4 (V-set and immunoglobulin domain containing 4)
- AZGP1 (alpha-2-glycoprotein 1, zinc-binding)
- CD14 (CD14 molecule)
- LDLR (low density lipoprotein receptor)
- TPBG (trophoblast glycoprotein)
- STK26 (serine/threonine kinase 26)
- ZFP36 (ZFP36 zinc finger CCCH-type)
- CCL8 (C-C motif chemokine ligand 8)
- IGFBP2 (insulin like growth factor binding protein 2)
- AQP1 (aquaporin 1 (Colton blood group))
- TNFAIP3 (TNF alpha induced protein 3)
- PCK2 (phosphoenolpyruvate carboxykinase 2, mitochondrial)
- IGKV4-1 (immunoglobulin kappa variable 4-1)
- CAMK2N1 (calcium/calmodulin dependent protein kinase II inhibitor 1)

Decreased expression (61):
- ADAM10 (ADAM metallopeptidase domain 10)
- ADCY1 (adenylate cyclase 1)
- AKAP12 (A-kinase anchoring protein 12)
- ANXA1 (annexin A1)
- AQP3 (aquaporin 3 (Gill blood group))
- ASAP1 (ArfGAP with SH3 domain, ankyrin repeat and PH domain 1)
- ASCC3 (activating signal cointegrator 1 complex subunit 3)
- ATXN1 (ataxin 1)
- BCL11A (BCL11 transcription factor A)
- CDC25A (cell division cycle 25A)
- CFI (complement factor I)
- COL4A5 (collagen type IV alpha 5 chain)
- CRISP3 (cysteine rich secretory protein 3)
- DDX10 (DEAD-box helicase 10)
- DST (dystonin)
- ERG (ETS transcription factor ERG)
- FASTKD5 (FASTK mitochondrial RNA regulator 5)
- FOXJ3 (forkhead box J3)
- FYB1 (FYN binding protein 1)
- GNAS (GNAS complex locus)
- GRIA2 (glutamate ionotropic receptor AMPA type subunit 2)
- IGF1R (insulin like growth factor 1 receptor)
- IGF2BP3 (insulin like growth factor 2 mRNA binding protein 3)
- ITGA6 (integrin subunit alpha 6)
- KANK1 (KN motif and ankyrin repeat domains 1)
- KRT6B (keratin 6B)
- LAMA3 (laminin subunit alpha 3)
- LAMC1 (laminin subunit gamma 1)
- LMO2 (LIM domain only 2)
- MACF1 (microtubule actin crosslinking factor 1)
- MBOAT7 (membrane bound acylglycerophosphatidylinositol O-acyltransferase MBOAT7)
- MMP9 (matrix metallopeptidase 9)
- MYC (MYC proto-oncogene, bHLH transcription factor)
- NCK1 (NCK adaptor protein 1)
- NR2F2 (nuclear receptor subfamily 2 group F member 2)
- NTS (neurotensin)
- PCLAF (PCNA clamp associated factor)
- PDHX (pyruvate dehydrogenase complex component X)
- PI3 (peptidase inhibitor 3)
- PLCB1 (phospholipase C beta 1)
- PODXL (podocalyxin like)
- PRG2 (proteoglycan 2, pro eosinophil major basic protein)
- PRKAR2A (protein kinase cAMP-dependent type II regulatory subunit alpha)
- PUDP (pseudouridine 5'-phosphatase)
- ROCK2 (Rho associated coiled-coil containing protein kinase 2)
- SERPINB3 (serpin family B member 3)
- SLC25A13 (solute carrier family 25 member 13)
- SLIRP (SRA stem-loop interacting RNA binding protein)
- TASOR (transcription activation suppressor)
- TASOR2 (transcription activation suppressor family member 2)
- TBC1D4 (TBC1 domain family member 4)
- TBL1XR1 (TBL1X/Y related 1)
- TIAM1 (TIAM Rac1 associated GEF 1)
- TKT (transketolase)
- TRIM24 (tripartite motif containing 24)
- TSEN2 (tRNA splicing endonuclease subunit 2)
- TYRP1 (tyrosinase related protein 1)
- UBE3C (ubiquitin protein ligase E3C)
- UBR5 (ubiquitin protein ligase E3 component n-recognin 5)
- VPS13C (vacuolar protein sorting 13 homolog C)
- ZC3HAV1 (zinc finger CCCH-type containing, antiviral 1)
